Modules of co-essential genes from genome-wide CRISPR screens of cancer cell lines (Wainberg and others, 2021)
Organism: Homo sapiens

Module 600 (enriched for transcription initiation from RNA polymerase I promoter): CD3EAP, MAK16, MRTO4, POLR1A, POLR1B, POLR1E, PWP1, RPF2, RRP1, TAF1D, TCOF1, TMEM82, TOP1, ZNRD1
Module 601 (enriched for inorganic anion transport): ATG2A, BSCL2, C11orf84, CD248, CD5, CHRM1, DAGLA, DNAJC4, FERMT3, FKBP2, FLRT1, GPHA2, HRASLS5, LRRC10B, MACROD1, MAP4K2, METTL12, MPEG1, MS4A10, MS4A15, MS4A4A, MS4A6E, NAALADL1, NRXN2, NUDT22, PGA3, PLA2G16, PPP1R32, PYGM, RAB3IL1, RARRES3, RASGRP2, SAC3D1, SCGB1D1, SCGB2A1, SCGB2A2, SLC22A10, SLC22A11, SLC22A25, SLC22A6, SLC22A8, SLC22A9, SLC25A45, SNX15, SPDYC, SYT7, TM7SF2, TMEM109, ZFPL1
Module 602 (enriched for RNA polymerase II transcription factor activity, sequence-specific DNA binding): A1BG, ACR, ANHX, C8orf33, CHFR, DIP2A, MZF1, PRMT2, PXMP2, RABL2B, S100B, SLC27A5, ZBTB45, ZNF10, ZNF132, ZNF140, ZNF26, ZNF605, ZNF84, ZNF891
Module 603 (enriched for cytokine binding): ABLIM3, ARHGEF37, ARSI, CAMK2A, CD74, CDX1, CSF1R, DPYSL3, EIF4EBP3, GLRA1, GPR151, IRGM, JAKMIP2, PCDHA13, PCDHA7, PRELID2, RELL2, TIGD6, ZBED8
Module 604: AAK1, ARHGAP25, ATP6V1B1, C2orf42, C2orf68, C2orf78, CAPG, CD8B, DOK1, EGR4, ELMOD3, EXOC6B, FBXO41, FIGLA, GGCX, GNLY, KRCC1, LOXL3, M1AP, NAT8, NOTO, OXER1, PLGLB2, PRADC1, PUS10, REEP1, RETSAT, RGPD2, RNF103, SEMA4F, SFTPB, SFXN5, SH2D6, SLC9B1, ST3GAL5, TCF7L1, TET3, TEX261, TEX37, TGOLN2, THNSL2, TLX2, TMEM150A, TRABD2A, USP39, VAMP8, WBP1, WDPCP, WDR54
Module 605 (enriched for positive regulation of protein insertion into mitochondrial membrane involved in apoptotic signaling pathway): AGTRAP, C1QB, CA6, CATSPER4, CDA, ECE1, ESPN, FAM131C, FAM76A, FUCA1, HTR6, IGSF21, IL22RA1, LDLRAD2, LUZP1, LZIC, MTFR1L, MYOM3, NBL1, NCMAP, NIPAL3, NR0B2, PADI1, PADI3, PRAMEF7, RPS6KA1, RSG1, SFN, SLC2A7, TAS1R2, TCEA3, TMCO4, TMEM51, TNFRSF1B, TP73, UBXN10, WDTC1, WNT4, ZNF436
Module 606: ACBD5, AKR1C1, AKR1C3, ANKRD30A, ARHGAP12, ARHGAP21, ARL5B, ARMC4, C10orf126, CACNB2, CASC10, CCDC7, CCNY, CREM, CUBN, DHTKD1, DNAJC1, EBLN1, FAM171A1, FZD8, GJD4, GPR158, ITIH2, KIAA1462, KIF5B, KIN, LYZL1, MAP3K8, MCM10, MKX, MLLT10, MPP7, MRC1, MSRB2, MTRNR2L7, MYO3A, NRP1, PIP4K2A, PLXDC2, PRPF18, PRTFDC1, PTCHD3, PTF1A, RBM17, RPP38, RSU1, SPAG6, SVIL, TAF3, THNSL1, TMEM236, UPF2, ZNF248, ZNF25, ZNF33A, ZNF37A, ZNF438
Module 607 (enriched for DNA replication initiation): ATP6V0B, CDC20, CDC7, DMAP1, EBNA1BP2, EIF2B3, GTF2B, IPO13, MED18, MED8, NFYC, ORC1, RPAP2, SNIP1, STIL
Module 608 (enriched for ribosomal large subunit biogenesis): ABCE1, CDC23, COPS3, HARS, NEDD8, NSA2, PES1, POLR1B, PSMA4, RARS, RPF2, SKP1, TMA16, TTK, USP39, WDR12, WDR55
Module 609 (enriched for mitochondrial ribosome): C19orf52, CDC37, CHERP, FAM32A, GADD45GIP1, HAUS8, LSM4, MRPL34, MRPL54, NDUFA13, SUGP1, UBA52, UPF1
Module 610 (enriched for mitotic spindle pole): AURKA, CSE1L, CSTF1, DSN1, EIF2S2, NFS1, PDRG1, PSMA7, RAE1, RBM39, RPS21, RTFDC1, TP53RK, TPX2, TTI1, ZNF335
Module 611 (enriched for proteasome core complex): ABCG1, ANAPC4, ANKLE2, CDC45, CHEK1, COPB2, DNAJC17, DONSON, EIF2S1, EIF4A3, ETF1, GINS1, GINS2, HNRNPK, HSPA5, HSPE1, KIF11, KPNB1, NEDD1, NHP2L1, PCNA, PHF5A, POLR2A, PSMA1, PSMA2, PSMA3, PSMA5, PSMA6, PSMB3, PSMD14, PSMD7, RAN, RNGTT, RPL12, RPL17, RPL37, RPS13, RRM1, SARS, SF3A1, SMU1, SNRNP200, SNRPB, SNRPD1, SNRPF, UBL5, USP5
Module 612 (enriched for regulation of phosphoprotein phosphatase activity): BRAF, CDCA4, CYB5R4, DUSP4, LCMT1, PPM1G, PPME1, PPP2R4, PPP4C, PPP4R2, PPP6C, PPP6R3, SMEK1, SMEK2, TIPRL
Module 613 (enriched for chromosome segregation): ANAPC15, BORA, CDCA5, DDX11, ESCO2, GSG2, NAA50, RNF8, SGOL1, SGOL2, SKA1, SKA3, SPAG5, WDHD1
Module 614 (enriched for neuronal action potential): ABCB11, B3GALT1, BBS5, CDCA7, CHRNA1, COL16A1, DAPL1, ITGB6, LRP2, LY75, METAP1D, MYO3B, PLA2R1, RAPGEF4, SCN2A, SCN7A, TANK
Module 615 (enriched for anchored component of plasma membrane): CDH26, CRACR2B, LMNTD2, MAPRE2, MIDN, ULBP1
Module 616 (enriched for mRNA polyadenylation): CDK13, LEO1, RBM12, RPRD1B, RPRD2, SCAF8, SNRPA
Module 617: ALDH1L2, C12orf74, CCDC38, CCER1, CDK17, EPYC, GALNT4, GLIPR1L1, INHBE, KERA, LARP4, LTA4H, MGAT4C, MYF5, NAV3, NTS, NUAK1, SLC5A8, SLC6A15
Module 618 (enriched for response to bacterium): ABCB6, AP1S3, ASIC4, CDK5R2, CHRND, CRYGB, CXCR2, DNAJB2, ERBB4, FAM134A, FBXO36, GPBAR1, LANCL1, MARCH4, MOGAT1, MREG, OBSL1, PECR, PNKD, SERPINE2, SGPP2, SLC11A1, SLC4A3, TMBIM1, TRAK2, VIL1, WDFY1, WNT10A
Module 619 (enriched for positive regulation of G2/M transition of mitotic cell cycle): CCNC, CDC25B, CDC7, CDK8, DBF4, FBXO5, TICRR, WDHD1
Module 620 (enriched for neuropeptide hormone activity): CDKL4, PRLH, PXK, RBM44, WDR18
Module 621 (enriched for ERK1 and ERK2 cascade): BRAF, DUSP4, DUSP5, ELAVL1, MAFF, MAP2K1, MAPK1, MITF, NFATC2, PEA15, SOX10, SOX9, ZEB2, ZNF592
Module 622: C20orf26, C5orf15, CDKN2AIPNL, HBEGF, HNRNPA0, OR2T6, RIN2, TSLP
Module 623 (enriched for chondroitin sulfate biosynthetic process): CDKN3, CEP72, CSPG5, EEF2K, PTTG1, TAF7
Module 624 (enriched for viral budding via host ESCRT complex): CDS2, CHMP3, CHMP4B, INPP5A, VRK1
Module 625 (enriched for negative regulation of cyclin-dependent protein serine/threonine kinase activity): BAZ2B, BCL11A, CEBPA, FBXO7, GFI1, HMX3, IRF8, MAML1, MEF2D, MYB, NCKAP1L, SIK3, SLC5A3, SPI1, STAT5B, WSB1
Module 626 (enriched for amino acid transport): ALDH18A1, ASNS, ATF4, CAD, DHODH, EIF2AK4, GART, GCN1L1, NARS2, SLC3A2, SLC4A7, SLC7A1, SLC7A5, TRPM7
Module 627 (enriched for snoRNA binding): CEBPZ, CIRH1A, DDX18, DDX54, DDX55, EXOSC5, IMP4, MAK16, NIFK, NOP58, PELP1, POLR1B, PPAN, PWP2, RPF2, RRP1, RRP12, RSL1D1, TMA16, WDR12, WDR18, WDR55
Module 628: ATAD2B, C2orf70, CEND1, DAGLA, KRTCAP3, RIMS1, SLC2A11
Module 629 (enriched for Flemming body): ABCE1, ANAPC10, CENPC, CEP135, EXOC1, EXOSC9, METTL14, PLRG1, POLR2B, SDAD1, SPATA5, SRP72, TMA16, UTP3, YTHDC1
Module 630 (enriched for telomerase RNA binding): ABCE1, ANAPC10, CENPE, EXOSC9, GAR1, HSPA13, NAF1, PLRG1, RPL34, SPATA5, SPCS3, SRP72, TMA16, TRAPPC11, UTP3
Module 631 (enriched for dynein light chain binding): CENPM, DNAH7, KIF18B, KIF2C, TTLL2
Module 632 (enriched for negative regulation of cell differentiation): AGTRAP, ARHGEF16, CAMTA1, CEP104, CHD5, CLSTN1, ESPN, GPR157, HES2, LZIC, MORN1, PARK7, PER3, PHF13, PLEKHG5, PRAMEF7, PRAMEF8, RERE, SMIM1, SPSB1, TNFRSF4, TTC34, VAMP3, WNT4
Module 633: ACAT2, CEP112, IGLON5, TBC1D26, ZNF324
Module 634 (enriched for cholesterol efflux): ABCG4, ACAT1, ANKK1, APOA1, APOA4, APOA5, APOC3, BACE1, C11orf87, C11orf88, CD3G, CEP164, CLDN25, CRYAB, DDI1, DLAT, DRD2, DSCAML1, EXPH5, FDXACB1, FXYD6, HTR3A, HTR3B, MPZL3, NXPE1, NXPE4, PHLDB1, RAB39A, TIMM8B, TMPRSS5, TTC12
Module 635 (enriched for metallocarboxypeptidase activity): AGBL3, ARHGEF35, ARHGEF5, ATP6V0A4, BRAF, CEP41, CNTNAP2, CPA1, CTAGE4, EPHB6, FAM115C, FLNC, KLF14, KLHDC10, MKRN1, OR9A2, OR9A4, PODXL, PRSS1, PRSS37, RAB19, RNF148, SLC37A3, TAS2R3, TMEM140, TRPV5, WEE2
Module 636: C1orf158, CEP68, FGD5, ISOC1, MGAT3, N6AMT2
Module 637: ABHD10, ADCY5, ALDH1L1, ARHGAP31, ARL13B, BOC, C3orf27, CCDC37, CCDC80, CD200R1, CD96, CEP70, CLDND1, COL8A1, CPNE4, CSTA, DNAJB8, DZIP3, EFCAB12, FSTL1, GCSAM, GPR128, GPR15, GRAMD1C, HEG1, HMCES, IFT57, IMPG2, IQCB1, KIAA1257, KY, LNP1, LSAMP, MAATS1, MINA, NXPE3, OR5AC2, OR5K1, OR5K3, PLCXD2, PPP2R3A, PROS1, RHO, RNF13, SIDT1, SLC35A5, SLC9C1, SNX4, ST3GAL6, STX19, TAGLN3, TBC1D23, TMPRSS7, TPRA1, TXNRD3NB, UPK1B, WDR5B, ZPLD1
Module 638: ADCYAP1, AFG3L2, ANKRD12, ANKRD62, ARHGAP28, CEP192, CEP76, CETN1, CIDEA, CLUL1, COLEC12, DLGAP1, EMILIN2, ENOSF1, FAM210A, L3MBTL4, LAMA1, LPIN2, LRRC30, METTL4, MTCL1, MYL12A, MYOM1, NDC80, NDUFV2, PPP4R1, PSMG2, PTPRM, RAB12, RAB31, RALBP1, RBBP8, RNMT, SEH1L, SLMO1, SPIRE1, THOC1, TMEM200C, TWSG1, TXNDC2, YES1, ZBTB14, ZNF519
Module 639 (enriched for muscle contraction): APCDD1, ATAD2B, CAGE1, CEP95, IL1B, KLHL29, MYL12A, MYL12B
